Silenced gene: DRAXIN
Species: Homo sapiens
Database: CM4AI KOLF21J CRISPRi Gene Perturbation Atlas, Harmonizome

Up-regulated genes (188):
RIIAD1, LRRC71, VCX3A, ALOX15B, MSX2, DBF4, SOX17, ADCY4, EMC8, CLEC4D, GOLGA6A, PRDM13, SPX, ACSL1, ZBTB11, KAZALD1, OR4D9, AZGP1, C7, SPRR1B, COXFA4L3, ADGRE1, OR2AT4, CYP7B1, NLRP14,
FAM240A, RSAD2, CLEC12A, H2BC6, COXFA4L2, PNPLA1, IQCB1, PGM5, NDUFAF7, RBM23, FAM81B, TOM1L1, FCN1, MAG, GPBAR1, AKR7L, GPR50, MAGED4, SLC22A13, TIGIT, PRSS55, VTCN1, FOXN4, ELMOD1, KCNQ3,
SACK1A, CASP5, S100A1, SLC12A3, RPEL1, ASB7, IZUMO4, CYP2D6, VEGFA, DNAJB13, RNF113B, DNAAF1, NOD2, ARR3, MEP1A, BSPRY, LRTM2, ZNFX1, GPT2, PCDHGB1, CCDC18, SERPINA11, ADIPOR1, LAPTM5, RAB41,
DSG1, LIPK, SLC6A3, EXOC3L4, ST18, TUBA3D, KISS1, EVI2A, MYH7, GPX6, LRG1, EMILIN3, SRRD, DMBX1, LILRB3, CLXN, NRCAM, OPRD1, FGR, ATOH8, CHRNA1, PCDHB6, GSTA1, PCDHGB5, TACSTD2,
HCRT, COX6A2, POF1B, LETM2, BHMT, ZNF385D, PCDHA3, SPINK9, SSTR1, XAB2, CD80, VTI1B, TCN1, CIMAP2, CDC42, HHATL, ZNF425, MKI67, PRR29, GCNT3, MEIKIN, RNF39, ZNF587B, PRRT4, CLRN2,
LONRF2, HTR3C, SERPINA9, UBQLNL, UGT1A8, PDE1B, RXFP4, SLC5A1, TLR6, IRF8, ALOX15, PNMA8C, SOX18, GIMAP7, SPEF1, HUNK, TDRD9, ASB5, VILL, GLIPR1L2, SLC25A34, SMIM22, C19orf25, ALB, CLCNKA,
HIGD1C, HPRT1, TDRD6, GNL3L, DCTN3, PLXNB3, LRRC72, MKRN3, SOCS7, MESP1, METTL24, GGCX, GGPS1, TUBA1C, CELA3B, SERTM2, ART4, GLUD2, NACA2, HCST, NKX3-2, NPAP1, SLC22A10, ACVRL1, ZBTB7B,
C2orf76, PHLDB1, CTSF, SLC4A1, MAJIN, IL1R2, TMC2, CIMIP2B, FOSB, MPEG1, TAS2R13, CXCL13, PLIN1
